# sunitinib 5329102 rat GSE6929 sample 2491

Organism: Rattus norvegicus
Source: Enrichr library Drug Perturbations from GEO
Set type: genes differentially expressed after treatment with a drug or compound
Resource: http://www.ncbi.nlm.nih.gov/geo/

Up-regulated or higher (186):
Abcc3, Acmsd, Acot1, Adck5, Adgrg2, Adh7, Akr1b15, Akr1c1, Aldh3b1, Angptl4, Aox1, Apoa2, Apoa4, Apon, Avpr1a, Cav2, Ccdc3, Ccl2, Ccl27, Ccl7, Cd163, Cd36, Cdc50b, Cela1, Ces1d,
Ces1f, Ces2c, Cfd, Cidea, Clca5, Cldn7, Clip4, Cndp1, Creg1, Csad, Cth, Cxcl10, Cxcl11, Cxcl6, Cxcl9, Cyp26a1, Cyp2b2, Cyp2c11, Cyp2d4, Cyp2j4, Cyp3a2, Cyp3a23-3a1, Cyp4a8, Cyp8b1, Dhrs7,
Ech1, Efemp1, Egln3, Eif4ebp3, Emb, Endog, Eri2, Ero1a, Fabp7, Fam13a, Fer1l5, Fgf13, Fmo1, Fnip1, Foxa3, Foxp2, Gdpd1, Glyat, Glyatl2, Gm2a, Gpalpp1, Gpm6a, Gpt, Gstm7, Hacl1,
Hao2, Hsd3b5, Id1, Id4, Idnk, Il6, Inhbc, Inmt, Irf1, Irs3, Itgb4, Kifc2, Klra5, Lilrb4, Lin7a, Zscan22, LOC100363441, LOC100363863, LOC100365070, LOC100911285, LOC100912222, LOC259245, Mup4l1, Depp1, LOC680367,
Rbbp4, LOC684841, LOC687839, Lrtm2, Mab21l3, Mia3, Mlc1, Mmp7, Msln, Myrf, Narf, Neu2, Nox4, Nqo1, Nr1i3, Obp3, Omd, Osgin1, Pdpk1, Pex7, Pfkl, Phlpp1, Pira2, Plaat1, Plekhb1,
Plin5, Plscr2, Ppp1r3b, Prmt6, Rarres1, Rbm12b, Retsat, C5h1orf210, Spmip11, Clmb, RGD1559600, Sult1c2al1, Pdzph1, Akr1c3l1, Rgs4, Rgs5, Ripk2, Rprm, Rps6ka6, RT1-A3, RT1-CE12, RT1-CE2, Rufy3, Sez6, Slc13a3,
Slc13a4, Slc16a10, Slc17a1, Slc22a1, Slc22a25, Slc26a8, Slc44a4, Smoc1, Sncg, Spin2a, Spint1, Stac3, Stbd1, Ston2, Styxl1, Sugct, Sult1e1, Tbx3, Tdh, Tf, Tgm1, Trhde, Tsku, Ubd, Ugt2b,
Ugt2b1, Usp27x, Slc22a30, Vnn1, Vwa1, Wdfy1, Ypel2, Zbtb35, ZFP446-PS1, Zfp618, Zfp874b

Down-regulated or lower (414):
Aard, Abca7, Abo, Ace2, Acta2, Adamts5, Adcy3, Adgre1, Adgrl4, Akap12, Akr1b7, Aldh18a1, Aldh1b1, Alox5ap, Ampd3, Angpt2, Anxa5, Aoc1, Ap1s2, Aqp1, Arhgap11a, Arhgap22, Arhgap30, Arhgap31, Arhgdib,
Armcx1, Armcx2, Arrdc4, Aspg, Nat8f3, Atf3, Aurka, B4galt6, Bcat1, Bco1, Bex2, Bex4, Blnk, Bmp2, Btg3, Bub1, C1qb, C1qtnf2, C1qtnf5, C5ar1, Cav1, Cavin2, Ccdc80, Ccl21, Ccn1,
Ccna2, Ccnb1, Ccnb2, Ccnd1, Ccnd2, Cd37, Cd44, Cd48, Cd69, Cd74, Cd9, Cdk1, Cdkn3, Cdr2, Cenpf, Chac1, Chek1, Ciita, Ckap2, Cldn5, Cldn8, Clec10a, Clec11a, Clec12a, Clec2l,
Clec4a3, Clec9a, Clic1, Cma1, Col13a1, Col1a1, Col1a2, Col4a1, Col4a2, Col5a2, Col5a3, Col6a2, Col6a3, Colec12, Coq10b, Coro1a, Cpa3, Cpxm2, Cryl1, Csf1r, Csrp3, Cst3, Cst7, Cthrc1, Ctse,
Cxcl16, Cyp1b1, Cyp2c12, Ddit3, Dio1, Dkk2, Dnase2b, Dpysl2, Dram1, Drc12, Dusp1, Dusp5, Dysf, Ect2, Egfl7, Egr1, Ehd3, Elovl6, Emcn, Emp1, Ets1, F2r, F3, Fads1, Fads2,
Fam111a, Fam43a, Fasn, Fbn1, Fcgr2b, Fcgr3a, Fcmr, Fcrl2, Fcrla, Fes, Fgd5, Fgf21, Fndc1, Fos, Fosb, Fxyd3, Fxyd5, G6pc1, Gas7, Gask1b, Gbp4, Gem, Ggt1, Gja4, Glipr1,
Gnb4, Gprc5a, Gpx7, Gpx8, Grem1, Grhl1, Gucy2c, HBA1, Hbb-b1, Herc6, Hivep2, Hmgb2, Hmmr, Hopx, Hsd17b13, Hspa1a, Hspa1b, Hspa4l, Hspb1, Hspb8, Ifi27l2a, Ifit3, Ifngr1, Ifrd1, Igfbp1,
Igfbp2, Igfbp7, Il13ra2, Il23a, Il2rg, Ildr2, Irak3, Irf7, Irs2, Isg15, Itfg1, Itga1, Itgbl1, Kazald1, Kif20b, Kif22, Kifc1, Klf4, Klhl6, Krt10, Ldb2, Lgals3bp, Lhfpl3, Limd2, Hbbl1,
H2-q7-ps1, Adgra2, Card11, LOC100909675, LOC100910973, Zfas1, LOC100912041, LOC102549726, Lypd8l1, Hba-a3, LOC685111, Akap19, LOC686862, LOC688090, Hbb-bt, Lox, Loxl1, Lpxn, Lrg1, Lsp1, Ltbp2, Lum, Lurap1l, Ly6c, Ly6g6c,
Ly86, Lyve1, Lyz2, Maff, Mcm10, Mcm6, Mcpt10, Mcpt1, Mcpt8l2, Coxfa4l3, Mgp, Mki67, Mmrn1, Mthfd2, Mustn1, Mx1, Myc, Myh10, Myl9, Myo7b, Myof, Naaa, Napsa, Nek1, Nfil3,
Nnat, Noct, Nos3, Npy, Nr4a1, Nr4a2, Nr4a3, Nrp1, Nusap1, Oas1a, Oasl, Onecut1, Osbpl3, P2ry6, Nupr1, Parpbp, Pclaf, Pde10a, Pdlim3, Pdpn, Phgdh, Pip4k2a, Pkia, Pkib, Plac8,
Plac9, Plat, Plch2, Plcxd2, Pld4, Plek, Plk4, Plod2, Plvap, Plxdc2, Pnpla3, Ppic, Ppp1r15a, Prc1, Prkcb, Prnp, Prom1, Prss23, Pstpip1, Ptgis, Ptprc, Ptprr, Ptrh1, Pttg1, Pvr,
Pycard, Rab30, Rac2, Racgap1, Rad51, Ramp2, Rbm3, Rcn2, Rec114, RGD1309362, Cplane1, Rgs1, Rgs10, Rgs2, Rhebl1, Rrm2, Rsad2, RT1-Ba, RT1-Bb, RT1-Da, RT1-Db1, RT1-DMa, RT1-DMb, RT1-M3-1, RT1-T24-4,
Rtn1, Runx1, S100a10, S100a11, Sall2, Scd, Schip1, Scn11a, Scn3a, Sdcbp2, Sds, Selenom, Senp5, Septin1, Serpinb6a, Serpinb7, Siglecf, Sla, Slamf9, Slc16a6, Slc20a1, Slc25a24, Slc25a25, Slc2a5, Slc38a2,
Slc66a3, Slc7a1, Slc7a5, Slfn3, Slpi, Smc2, Smyd2, Sox18, Sox7, Sparc, Spata6, Spc25, Spn, Spon1, Sprr1a, Sqor, Srd5a1, Srgn, Srpx, Stab1, Stab2, Stard8, Sting1, Stk10, Stmn1,
Stmn4, Tagln, Tagln2, Tceal9, Tcfl5, Tcp11l2, Tes, Tgfb1, Thbs4, Thrsp, Tifab, Tlr1, Tlr7, Tmbim1, Tmem14a, Tmem204, Tmem43, Tmsb10, Tnfaip8, Tnik, Tpsab1, Tpsb2, Trim35, Trim59, Trpc6,
Tspan13, Tspan8, Tsx, Ttc39a, Ttll7, Tubb2a, Ube2c, Usp18, Vegp2, Vim, Vldlr, Vopp1, Vstm4, Zfand2a

Study: GSE6929
